Gene list: CPC006 HEC108 6H-imd 0354-10.0
Species: Homo sapiens
Database: Enrichr library LINCS L1000 Chem Pert
Set type: genes differentially expressed after treatment with a drug or compound
Resource: https://clue.io/

Up-regulated or higher (26):
- EN1 (engrailed homeobox 1)
- PIP4K2B (phosphatidylinositol-5-phosphate 4-kinase type 2 beta)
- STUM (stum, mechanosensory transduction mediator homolog)
- HEY1 (hes related family bHLH transcription factor with YRPW motif 1)
- ADAMTS7 (ADAM metallopeptidase with thrombospondin type 1 motif 7)
- UBQLN2 (ubiquilin 2)
- SMNDC1 (survival motor neuron domain containing 1)
- NRG1 (neuregulin 1)
- ARID5B (AT-rich interaction domain 5B)
- AP2S1 (adaptor related protein complex 2 subunit sigma 1)
- SLC27A3 (solute carrier family 27 member 3)
- PKP3 (plakophilin 3)
- VAPB (VAMP associated protein B and C)
- KIF2C (kinesin family member 2C)
- AQP1 (aquaporin 1 (Colton blood group))
- KCND3 (potassium voltage-gated channel subfamily D member 3)
- CCL25 (C-C motif chemokine ligand 25)
- NABP1 (nucleic acid binding protein 1)
- CALU (calumenin)
- CHD7 (chromodomain helicase DNA binding protein 7)
- KRT31 (keratin 31)
- ARHGAP35 (Rho GTPase activating protein 35)
- PAX8 (paired box 8)
- CDH4 (cadherin 4)
- ADRA2B (adrenoceptor alpha 2B)
- NOTCH1 (notch receptor 1)

Down-regulated or lower (21):
- AAGAB (alpha and gamma adaptin binding protein)
- CENPC (centromere protein C)
- CEP164 (centrosomal protein 164)
- CHL1 (cell adhesion molecule L1 like)
- CLOCK (clock circadian regulator)
- CRTAP (cartilage associated protein)
- EML3 (EMAP like 3)
- ERBB3 (erb-b2 receptor tyrosine kinase 3)
- HOXA10 (homeobox A10)
- KYAT3 (kynurenine aminotransferase 3)
- LDHC (lactate dehydrogenase C)
- MAP2K2 (mitogen-activated protein kinase kinase 2)
- MTMR7 (myotubularin related protein 7)
- NUBP2 (NUBP iron-sulfur cluster assembly factor 2, cytosolic)
- OAZ2 (ornithine decarboxylase antizyme 2)
- PTGES (prostaglandin E synthase)
- RFX5 (regulatory factor X5)
- SKP1 (S-phase kinase associated protein 1)
- SNHG20 (small nucleolar RNA host gene 20)
- TNFRSF21 (TNF receptor superfamily member 21)
- ZNF821 (zinc finger protein 821)
